Organism: Mus musculus
Source: Enrichr library RNAseq Automatic GEO Signatures Mouse
Set type: genes differentially expressed between conditions of a GEO RNA-seq study

Up-regulated or higher (250):
Atp5pb, Ppib, Gm6863, Rab34, Eif3h, Pdcd10, Psip1, Magoh, Tceal9, Polr2k, Naa20, Mrpl1, Ahcy, Tk1, Rpl5, Rcn2, Aip, Rps3, Zranb2, Gm10123, Rpl19, Map4, Mrps21, Psmd14, Pspc1,
Hax1, Hspe1, Eef1b2, Poglut2, Ptrh2, Gmnn, Lztr1, Psmb7, Rpap2, Pigx, Eloc, Thap1, Tpt1, Cfap20, Rps25-ps1, Gm8730, Mrpl33, Cdc16, Nme1, Ube2b, Orc4, Laptm4a, Plekha3, Kdsr, Rpl35rt,
Ppid, Pdcd4, Cnih1, Tomm5, Slc7a6, Mrpl13, Odc1, Rpl13a, Rps27a, Nudcd2, Cox7c, 9130401M01Rik, Ppil3, Pkp2, Romo1, Gm13835, Cdc26, Rps28, Vps29, Ran, Eef1akmt2, Prkag2, Ndufc2, Gcsh, Trip13,
Idh3a, Septin10, Rps13, Arpc5l, Phgdh, Cdc123, Dctpp1, Cox7a2, Atp6v1g1, Snrpd2, Ap1m2, H2az1, Hmgn1, Nudt5, Selenok, Ldhb, Rpl36a-ps2, Rpl24, Sarnp, Pimreg, Rplp0, Rpf2, Bzw1, Rps8, Psma1,
Siva1, Pstk, Rps18, Ndufb3, Gm15645, Rps19, Scrn3, Gm13237, Ndufa7, Bcap29, Rpl9-ps6, St13, Timm8a1, Rtraf, Rps25, Polr1d, Srp9, Arl1, Seh1l, Ssbp1, Igfbp4, Rpl41, Sgo1, Casp3, Taf1d,
Tmem14c, Mrps16, Eif4a2, Hmgn2, Cks1b, Slc25a4, Nudt19, Psma5, Unc13d, Rnaseh2b, Dcph1, Rpl18a, Morf4l2, Hmgb2, Fam216a, Rps24, Uchl5, Tomm20, Tmem70, Ufc1, H2aj, Zcrb1, Mccc2, Swi5, Ccne2,
Trh, Bnip2, Ola1, Nme2, Psmb1, Cibar1, Cep43, Yipf4, Rpl35, Ublcp1, Erhrt-ps, Psma3, Anapc13, Guk1, Rpl32, Tdp2, Vamp3, Sumo1, Apela, Psat1, Acot13, Cetn2, Fam162a, Cetn3, Lsm1,
Nop10, Erh, Eif3m, Txn1, Rpl21, Snrpe, Cnbp, Ccdc62, Rhebl1, Impact, Mrps33, Snrpd3, Gabpb2, Chchd1, Clk3, Cdc50a, Rps15a, Map1lc3a, Hint1, RP23-179K7.3, Rps21, Gtf3a, Oaz1, Dbi, Uqcrh,
Rpl22l1, Rps6, Prdx1, Gnl3, Cenpv, Rpl34, Churc1, Nhp2, Foxn4, Bkgd, Skic8, C1d, Rpl17, Vps26c, Rps7-ps3, Tbpl1, Naca, Gm13461, Cldn7, Mapk8, Eif2s1, Nsmce4a, GM11518, Sdc1, Lsm6,
Snf8, Dars1, Klhdc2, Nuf2, Snrpd1, Timm21, Atp5mg, Ppih, Cep44, Bivm, Cep57, Rpl27a, Rnmt, Gm10275, Acsl3, Gins4, Uqcrq, Rpl35a, Rpl23a-ps3, Dppa3, Paip2, Tex30, Dnajc9, Rcbtb2, Skp1

Down-regulated or lower (250):
AC132444.6 Acer2 Actn4 Adam19 Aff4 Ahnak Akap9 Anpep Ap1s3 Hap1 Arid1a Baz2a Bicral Birc6 Bltp3b Camk1d Cbarp Cbl Ccnd2 Ccnd3 Ceacam1 Chd9 Cic Clstn1 Cltc
Cntfr Cobl Cux1 D1Pas1 Ddah1 Dennd1b Dhdh Dido1 Dlc1 Dlg5 Dlgap3 Dnmt3a Dnmt3l Dock1 Dock5 Dock6 Dpf2 Dync1h1 Dync1li2 Ech1 Eef2kmt Eif4g3 Elovl6 Enah Enc1
Eno1 Eno1b Ep300 Epas1 Epb41l4a Epha2 Esrrb Exoc3l Fam193a Fasn Fblim1 Fbxo21 Flnb Flnc Fn1 Fndc3a Foxp4 Fsd1l Fubp3 Fzr1 Gbx2 Gdi1 Gga3 Glg1 Gli2
Gm17131 Gm17132 GM21750 GM21897 GM21962 Gm42669 Gm42927 Gm45038 Gys1 H2-M5 Hcfc1 Helz Hipk1 Hmces Hmox1 Hspb1 Hspg2 Htt Ina Irf2bpl Isoc1 Itga3 Itga5 Itpk1 Itsn2
Jarid2 Jmjd1c Kat6b Kdm5b Klf5 Kmt2c Kmt2b Kmt2e Knstrn L3mbtl2 Lamc1 Lck Lmnb2 Lrba Lrch4 Lrp2 Luzp1 Map1a Mapt Mark2 Med13 Med13l Mga Miga1 Mki67
Mllt6 Mnt Mov10 Mras Mrps18b Mtss1 Mybl2 Mycbp2 Myrf N4bp1 Ncoa3 Ncoa6 Ncor1 Nherf1 Nid1 Nid2 Nisch Myc Nr0b1 Nsd1 Nsf Ntn1 Nup188 Nynrin Or51ab3
Parp2 Parvb Pccb Pdpk1 Peg10 Peg3 Pi4ka Pign Pitpnc1 Pla2g1b Plcd1 Plec Pnma5 Porcn Pou2f1 Prepl Prkaa1 Prkdc Prmt5 Prpf8 Prpsap2 Prrc2a Prrc2c Ptch2 Pura
Rarg Rbpj Rcor2 Rfx2 Rnf17 Rreb1 Sall1 Sbf2 Scmh1 Sec14l1 Sec16a Sec24d Senp6 Septin1 Setd1b Setx Sik1 Slc29a1 Slc6a1 Slc6a8 Slc7a1 Sorl1 Spred2 Spry4 Spryd4
Srp68 Srp72 Strip1 Strn4 Suclg2 Synrg Taf4 Tenm4 Tet1 Tet2 Tfcp2l1 Ticrr Tle4 Tle5 Tmem131 Tmppe Tnfrsf22 Tnfsf12 Tnrc6c Tns3 Tpk1 Trim71 Trip12 Ubn2 Ubr5
Ucp2 Usp31 Usp9x Vps13d Vps35l Vps41 Wasf2 Wdfy1 Wdfy3 Wdr62 Wnk1 Yy1 Zcchc3 Zeb1 Zfhx2 Zfp229 Zfp423 Zfp488 Zfp518b Zfp532 Zfp57 Zfp592 Zic3 Zmiz1 Zmym3

Gene list: Yy1 Structural Enhancer-Promoter Loops GSE99516 1
Study: GSE99516
